Organism: Homo sapiens
Source: Enrichr library LINCS L1000 Chem Pert
Set type: genes differentially expressed after treatment with a drug or compound
Resource: https://clue.io/

Up-regulated or higher (77):
ABI2 ALMS1 ALX3 APOE ARID5B ASMT ATXN10 BCL6 BHLHE40 BMP10 C11orf71 C1orf35 CARMIL1 CASP4 CBFA2T2 CCL18 CDC45 CDK4 CEP72 CEP76 CGGBP1 CHRDL1 CHRNG COL1A1 CORO1A
CPN2 CREM CRX CRYGB CSF3 CTAGE11P CYLD CYP3A43 CYP4A11 CYP51A1 DR1 DSG2 DTNA EHD3 EP400 ERAP1 ERG FBXO11 HADH HAVCR1 HDAC6 HEMK1 HIGD2A HSPA1L IKBKB
IKBKE JPT2 JUN LAP3 NOS3 NOSIP NOTCH1 NPC1 PHKB PPARG PPP1CC PRCP PRKAG2 PUDP RAB11FIP2 RAP1GAP RELB SKIC2 SLC27A3 SLC5A6 STK10 SYK TAF4 TAX1BP1 TGFB2
TRIM13 UBQLN2

Down-regulated or lower (69):
ABHD2, ADAM3A, ADAM5, ADCK2, ADCY2, ADGRE3, ADK, AKT1, ALAD, AMD1, APPBP2, ARF1, ARNT, ATG3, ATP2A2, ATP8B4, ATXN7L1, B3GALT1, BAHD1, BBIP1, BCAT1, BLOC1S1, BMAL1, CACNB1, CALCRL,
CCNF, CDKL3, CHST7, CLPP, CLSTN1, CSGALNACT2, CTNNA1, CTTN, DAXX, DCAKD, DEGS1, DUSP2, EED, EIF5A, ETF1, FERMT2, FLAD1, GABRA4, GABRG2, GABRR2, GADD45B, GART, GFI1B, GLRX, GPX7,
GUCY1A2, HESX1, ITGA2B, KLHL21, NALF2, NENF, P2RY14, PAFAH1B3, PLA2G15, PLEKHH3, PRB1, RAB31, RBM6, RITA1, SSBP2, STAT5B, TDRD3, TFDP1, TOR1A

Gene set: CPC006 A549 24H-imd 0354-10.0
